MYB KD HUMAN GSE49286 CREEDSID GENE 1839 DOWN
Homo sapiens, ChEA3 benchmark signatures

Content: genes that go down after a single transcription factor is knocked out, knocked down or overexpressed (GEO study)

Genes (265):
ABCE1, ACTG1P4, ACTR3, ACTR6, ADI1, AEN, AFG2B, AIMP2, AK6, AKAP1, ALDH1B1, ANAPC10, ANKRD1, ANLN, AP1AR, ARF6, ARL14EP, ARL6IP1, ATAD2, ATL2, ATP5F1A, ATXN7L3B, BCAS2, BORA, BRCA1,
BRIX1, BTG3, BYSL, C1GALT1, CA2, CCDC86, CCN1, CCN2, CCND1, CD83, CDC45, CDC50A, CDC5L, CDCA5, CDCA7L, CDK1, CDK6, CENPK, CENPQ, CFAP251, CHORDC1, CMSS1, COMMD10, COX11, CTPS1,
CXCL8, DAW1, DDHD1, DDIAS, DDX21, DDX55, DHFR, DHX29, DKC1, DLD, DLEU1, DNAAF2, DNAJC2, DSCC1, DTL, DUSP1, DYRK4, EHD1, EIF3J, ENOPH1, EPCAM, ESCO2, EXOSC9, FAM162B, FAM81A,
FASTKD1, FBXO5, FEN1, FGF2, FJX1, GADD45B, GEMIN2, GEMIN5, GGCT, GGH, GINS2, GMNN, GNPNAT1, GTF2H2, GTPBP8, GXYLT1, GYG1, HEATR6, HEBP1, HELLS, HMGN4, HMMR, HSPA4L, HSPA8, HSPH1,
HYLS1, IFNAR1, INTS10, INTS8, KCTD20, KIF3B, KIFBP, KIFC1, KRT80, LAP3, LMBR1, LRR1, LSG1, LSM6, LYAR, MAP7D3, MCM10, MCM4, METTL5, MIX23, MOCOS, MPHOSPH6, MRPL15, MRPL47, MRPL48,
MRPL50, MSANTD3, MSH6, MTERF3, MTFR1, MTMR6, MYB, NAA50, NABP1, NARS2, NCAPG, NDC80, NDUFAF4, NDUFAF6, NDUFB9, NFXL1, NGLY1, NIFK, NIPA1, NMD3, NOC3L, NOL11, NOL7, NOL8, NOLC1,
NOP16, NOP56, NR2C2AP, NSUN2, NSUN4, NT5C3A, NTAQ1, NTPCR, NUP35, OBI1, PAK1IP1, PATE3, PAWR, PEAR1, PLAAT1, PMAIP1, PMS1, PNN, PNO1, PNP, POLR2C, POLR2K, PPAT, PRRG1, PSMD14,
PSMG1, PTGER4, PTGES3, RAB11FIP2, RBMX, RCL1, RDH10, RFC3, RFC5, RIOK2, RMI2, RNASEH2B, RNF138, RNF20, RPF1, RPF2, RPL14, RPP40, RRP12, RRP15, RRP1B, RSL1D1, RUMY4, SAAL1, SACK1D,
SBDS, SCARNA13, SEC11C, SELENOF, SFTA1P, SFXN4, SHQ1, SKP2, SLC25A22, SLC35G1, SMC3, SMNDC1, SNHG1, SNORA25, SNORD36A, SRFBP1, SRSF11, SSR1, STAMBPL1, STAU2, STK26, TAF1D, TAGLN, TEX30, TFAM,
TFRC, TGFBI, THOC7, TIMM21, TIMM9, TIPIN, TMEM79, TPM3P9, TPRKB, TRIAP1, TTC27, TTC31, TTC33, TUBE1, TUBGCP4, TUFT1, UCHL5, UFM1, UTP18, UTP6, VCF1, VEZT, VMA12, VPS36, VPS9D1-AS1,
VRK1, VRK2, WDR77, XBP1, XPO5, YOD1, ZCCHC9, ZNF140, ZNF18, ZNF212, ZNF239, ZNF30, ZNF680, ZPR1, ZWILCH
